Gene set: OXCT1
Species: Homo sapiens
Database: Harmonizome dataset LINCS L1000 CMAP CRISPR Knockout Consensus Signatures
Description: 3-oxoacid CoA transferase 1. This gene encodes a member of the 3-oxoacid CoA-transferase gene family. The encoded protein is a homodimeric mitochondrial matrix enzyme that plays a central role in extrahepatic ketone body catabolism by catalyzing the reversible transfer of coenzyme A from succinyl-CoA to acetoacetate. Mutations in this gene are associated with succinyl CoA:3-oxoacid CoA transferase deficiency. [provided by RefSeq, Jul 2008] (NCBI Entrez Gene Database, 5019)
Link: https://ncbi.nlm.nih.gov/gene/5019
Set type: gene perturbation
Association: gene-gene associations by differential expression of gene A following perturbation of gene B
Measurement: gene expression by L1000 assay

Increased expression (250):
CASP2, DNAJA3, PROM1, CXCR4, CXCL12, CDH1, ESR1, PRDX2, GAPDH, ADCY1, UGDH, EIF2S3, GUCY2C, PKP4, CXCL9, EXT1, EPCAM, ARNT2, CCR2, PPL, ERAP2, NTS, PODXL, TMEM158, SNCA,
PYCARD, MNDA, OLFM1, JPT2, PLN, CCL19, SERPINA1, UGT2B17, LSM5, TXNDC9, CHST1, IRF8, NCALD, RAD23B, MECOM, INHBB, GPX2, TGM2, HBB, CA2, KRT13, SUV39H1, WNT5A, LUM, UGT2B15,
NKG7, HDHD5, CCNF, VBP1, DSP, GATA2, TMPRSS4, PRC1, PRPF4, CYBB, KBTBD11, ATG3, RAB20, NELL2, SORD, MICAL2, AHSP, SCARB1, MPO, GCH1, GZMA, CYP2E1, JUP, LIG1, MRPS2,
FZD5, ACVR1B, SOX17, CDC42BPB, FGL2, TFF1, ATP5F1C, MYB, CD200, BTF3P11, FCER1A, NSDHL, CXADR, COL18A1, RAB25, PTCH1, COL15A1, CBX3, R3HDM1, SLC4A1, SAMM50, PTGS2, CDK18, CST6, TRIM14,
PRR7, TMPO, IL1R2, CCN3, TARBP1, ALAS2, GNG10, FAM162A, PSRC1, TFF3, NFE2L3, THEM6, MSRB2, UBE3C, ADAMDEC1, ELANE, PRAME, RUNX3, SH3YL1, SLC25A11, LMO2, KLK6, PARVB, THAP11, FLNA,
HNRNPA3, PCCB, MMP11, CITED2, AMDHD2, PLPP2, SKIC8, NDUFAB1, CYTL1, TSEN34, SLC25A15, CST7, PFKL, MFGE8, CYP3A5, TMEM70, GALNT14, XK, LY75, SPINT1, CHGA, GSTO1, CCNA2, CDH3, ZMYM3,
KIF14, HAL, COX7A2, HNRNPL, SEMA4C, GSTA1, FBXW2, MCM6, PAFAH1B3, ABCA2, CPOX, PLK1, MYCL, GRIA2, VASH1, GCA, ORC1, CD302, PDZK1, MKRN1, BCL11A, GRAMD4, ACKR3, TMEM131, SLC6A8,
TXN, SORL1, FKBP4, POLD2, CYC1, SLC30A1, BDNF, FABP1, KIAA0930, SSBP1, ECE1, RBPMS, NDUFB5, APOBEC3B, MFHAS1, ECPAS, MPHOSPH9, KLRB1, IGFBP4, SDHB, UCHL1, ZG16, PTPN3, MMP7, RETREG2,
WFDC1, RAB17, ICMT, TOMM20, DPYSL3, PSMA2, CCL5, CNIH4, GTSE1, HOXA5, NDUFB11, TIMM13, GIMAP4, FZD10, RBM3, NAAA, ATP5MC3, TOMM22, INCENP, DUSP3, ADCK2, CAMK2B, SCD5, VTN, AQP5,
ADCY9, MAPT, FMO3, FABP6, PITRM1, USP13, IARS2, TTC19, CEP43, POMZP3, TADA2A, RPS6KA5, TIMCC, CDCA3, MCF2L, BUB1, FGG, SLC7A5, TMEM176B, ASF1B, AK4, DDR2, GRB10, NCKIPSD, C8orf33

Decreased expression (249):
OXCT1 PTN S100P AKAP12 SSBP2 PEG10 SERPINB2 CXCL2 DHRS2 HMGCS1 ID1 TUBB2A MX1 IFIT1 LCN2 DKK1 CCN2 ID3 ALDH1A3 TM4SF1 MARCKS SCRG1 IFI44 CYP4B1 IFI44L
RGCC NUPR1 IFI27 CXCL1 WLS ABHD6 SGCE GNAS EMP1 ANXA1 CXCL8 ATF3 POLR2D KRT14 FERMT2 TUBB2B PDZD2 PITX3 NEAT1 DNM1L SYNM HSPA1A SQSTM1 PRKCA LGALS1
SELENOP GSDME COLEC12 LCP1 ISG15 SEL1L3 H2AC6 STK26 PLK2 ASNS TMEM131L RCBTB2 PEG3 LGALS3 AQP3 RHOB MME CRYAB KCTD12 CD52 MBNL2 GDF15 RCAN1 RPS4Y1 RNASE1
APOD BBOX1 SLC2A10 ABLIM1 A2M IFI6 IL1R1 WASHC4 TCN1 KLK5 CAST BEX4 NEBL ARMCX2 CD59 SULT1C2 IL1A MCOLN1 SMURF2 ZFP36L1 IFI16 MXRA7 ENC1 ALOX15B RIGI
DAB2 CCL20 SRC KLF6 BLNK CSRP2 ST3GAL5 VWA5A CHI3L2 BTG2 CXCL3 ITGA6 H1-2 CAPRIN2 ZNF91 FN1 NDRG2 SIRT3 PENK RABGAP1L TSPAN1 H2BC5 S100A11 CPE PALLD
NFIB CD36 UBE2L6 ANXA3 MAP1LC3B INHBA SPATS2L PDGFA KRT5 CIAO3 ITGAV FAM110B GATM DOCK4 CXCL5 SHFL PDGFD G0S2 KLF9 PXDC1 FLRT3 MDK OAS1 IRF9 CNN3
MAGEA3 GPER1 EXTL2 PKIA COL9A3 ID4 LAMP3 BMP2 GPNMB AZGP1 KYNU PPARG CDKN1A TMT1A FEZ1 OAS2 ARMCX6 C5AR1 MAFB TNFAIP8 TMEM267 ABAT KCNK1 TRIB3 RGL1
SCGB1D2 CRABP2 UST SC5D RAB23 ACSL3 SRPX FST KDM6B PLAAT3 RSAD2 BACH2 WWTR1 ANKRD12 SLC6A14 MAFF C1GALT1 S100A9 RAB8B SMAD3 NAV3 RDX NPC1 HSP90AA1 ARHGAP29
TSPYL5 ADGRL2 H2BC12 FOLR1 FBXL2 DGKA STAG3 NES TMEM135 BBX MXRA5 IL17RB HMBOX1 MMD DDIT3 PIK3R1 LITAF SAMD4A USP25 SOX9 SOS2 ZSWIM8 SLC39A4 SPAG9 GALNT6
CGRRF1 ACSS3 BAMBI CD99 S100A6 SPON2 ZEB1 BTG1 PNMA2 PLIN2 DPYSL2 ISG20 TAGLN2 WIPI1 IFNGR1 CEP15 CHKB CCNG2 HS3ST2 TIPARP ATXN7L3B XIC OGA MEOX2
